Schwartz responsible channelopathies adapted cardiac, PMC6785594 (Table1)
Homo sapiens, Enrichr library Table Mining of CRISPR Studies

Study: PMC6785594
Set type: hits from tables of published CRISPR screens

Genes (14):
SCN4B, CALM2, KCNE2, SNTA1, CAV3, CACNA1C, KCNH2, KCNJ2, KCNQ1, AKAP9, KCNE1, SCN5A, CALM1, KCNJ5
